# ZFX KO MOUSE GSE7069 CREEDSID GENE 177

Organism: Mus musculus
Source: Enrichr library TF Perturbations Followed by Expression
Set type: genes differentially expressed after knockdown, knockout, mutation or overexpression of the named gene
Resource: http://www.ncbi.nlm.nih.gov/geo/

Up-regulated or higher (332):
Shisa5, Plk2, Psmd8, Amotl2, Cav1, Slc25a4, Oat, Phldb2, Hacd1, Col11a1, Prnp, Lrig3, Aplp2, Myh10, Mxra8, Igf2bp2, Fkbp9, Chsy1, Cdkn1a, Vdac3, Lhfpl6, Nid1, Cd24a, Marcks, Ptgs2,
Phlda1, Eif3f, S100a11, Adamts1, Tubb6, Errfi1, Sox11, Ctsl, Ctsd, Sat1, Anxa3, Adam9, Grb10, Trappc6b, Cat, Fkbp10, Mmp14, Lpp, Cap1, Anxa5, Basp1, Myadm, Gja1, Ckap4, Col4a1,
Cpe, Tmbim1, Tmsb10, Dsp, Stmn2, Gnai3, Ddx3x, Filip1l, Arl4c, Acta2, Calm1, Fbn2, Csrp1, Plod3, Vgf, Rnd3, Prss23, Dstn, Ahnak, Atp10d, Wnk1, Psmc2, Laptm4b, Lamp2, Akr1a1,
Igfbp5, Mfsd1, Hmgb3, Anxa2, Calm2, Copb2, Csde1, Lamb1, Msn, Rcn1, Tgfbi, Ppic, Gabarap, Mdh2, Mcts1, Npc2, Tcn2, Vat1, Flnb, Tes, Clcn5, Rpl39, Idh1, Dpysl3, Itga7,
Cst3, Myh9, Fndc3b, Col5a2, Wsb1, Tnc, Sgk1, Rhob, Ddb1, Sh3bgrl, Selenok, Vmp1, S100a10, Flna, Rheb, Vcl, Acot9, Dusp4, Ckb, Marcksl1, Gsto1, Rnase4, Plod2, Clic1, Nrp1,
Frmd6, B2m, Vim, Tpm2, Pkdcc, Litaf, Serinc1, Fabp5, Pdgfc, Vdac2, Tbrg1, Fat1, App, Ccn1, Ubc, Mcam, Dusp1, Plaur, Tagln, Grn, Asah1, Mmd, Ube2e3, Rhoq, Tpm4,
Flnc, Krt8, Arpc1b, Atp6v1a, Myl9, Mir22hg, Pfn1, Pip4p2, Mmp2, Sptan1, Cald1, Snx7, Snx24, Cryab, Tgfb2, Fstl1, Cdkn1c, Nrep, Myl6, Itm2b, Palld, Fermt2, Actr3, Laptm4a, Adamts4,
Col4a5, Ecm1, Tceal8, Tgfb1i1, Morf4l2, Septin7, Acta1, Id3, Adam10, Col5a1, F2r, Magt1, Nptn, Itgav, Cnn2, Cdh11, Krt18, Adgra2, Col1a1, Gsn, Irs1, Plin2, Capn2, Lgals1, Flrt2,
Wls, Nsfl1c, Plekhg2, Calu, Hmga2, Rcn2, Sema3c, Rap1b, Tmed2, Psap, Mtch1, Rtn4, Vgll3, Lpar6, Gpx8, Tsc22d1, Col4a2, Tuba1a, Ap3s1, Mest, Pxdn, Actc1, Rras2, Tnfrsf12a, Gpc4, Myl12a,
Mfge8, Axl, Ilk, Fnbp1l, Capza2, Cltc, Lox, Kctd10, Lamp1, Tubb2b, Arf1, Picalm, Rbms1, Hbegf, Pbxip1, Actn1, Tmsb4x, Sparc, Pgam1, Rpn1, Unc5b, Pitx2, Gdi2, Tpm1, Itgb1,
Tjp1, Rars1, Fkbp1a, Col3a1, Nuak1, Postn, Dbn1, Cnn1, Btg1, Timp1, Itm2c, Septin2, Tpp1, Igfbp4, Slc25a24, Pls3, Ptpn12, Bex3, Polr2k, Arpc2, Arl6ip5, Bmp4, Fscn1, Cited2, Gap43,
Ier3, Arf4, Serpine1, Anxa1, Tnfaip6, Bex1, Serpinh1, Ajuba, Thbs1, Gadd45g, Tax1bp3, Cldn12, Ccn4, Cdh2, Emp1, Tceal9, Arpc3, S100a6, Jpt1, Adam19, Dpysl2, Sdcbp, Serpine2, Septin11, Rbbp7,
MT2A, Hmgn3, Bgn, Ankrd1, Wdr1, Nnat, P4hb, Loxl2, Ccng1, Ccnd2, Abracl, Pdia3, Ccn2, Tmem132a, Actb, Fhl1, Tmx1, Cdc42, Cnn3, Actg1, Glipr2, Pmp22, Clptm1l, Bag2, Hexa,
Cyp1b1, Ywhab, Fn1, Col1a2, Abhd4, Noct

Down-regulated or lower (208):
Rps11 Gas5 Sun1 Cox5b Sem1 H2ax Ifitm2 Snhg3 Rpa1 Epha2 Mrps24 Mki67 Rpl22l1 Tmem147 Snhg1 Rpl39l Tet1 Rpl23a Ppp1ca Kdelr1 Rps21 Lefty1 Hat1 Dpy30 Ndufb11
Mcm7 RPS4XP3 Dhx16 Rpl36al Dnmt3l Trim28 Slc7a3 Slc7a5 Rpl26 Ssr2 Gldc Cd81 Ash2l Parp1 H2az1 Fbxo15 Srrt Tipin Rps8 Ifitm3 Cox4i1 Dag1 Zfp42 Col18a1 Epcam
Slc29a1 Vdac1 Degs1 Slc3a2 Erh Nanog Msh6 Avpi1 Cox7a2 Rps15 Sqle Zwilch Snrpg Ube2s Cox6a1 Got1 Ppm1g Atp5mf Rps27l Atp11b Rplp1 Exosc5 Mpdu1 Cyb5r1 Birc5
Phb2 Ndufa7 Apex1 Gstp1 Ndufs6 Cox5a Klhl13 Bcap31 H19 Elovl6 Rps19 Ube2c Pou5f1 Mkrn1 Atp6v1f Spp1 Rpl6 Slc7a7 Nop10 Nodal Snu13 Eif2s2 B4galt6 Uhrf1 Higd2a
Xbp1 Gpd2 Fam169a Alpl Abcc4 Banf1 Adgre5 Dppa2 Nop56 Mrps16 Pmm1 Rdx Rpl36 Gpx4 Ndufv2 Uqcrb Slc72a1 Rpl18a NR1I4 Crtap Fau Pcna Mreg Dctpp1 Naa38
Jarid2 F2rl1 Arl6ip1 Cripto Myrf Mybl2 Eif4a2 Dancr Pycr2 Lbr Neat1 Pald1 Nhp2 Glud1 Rfc5 Upp1 Stmn1 Srm Lsm4 Fabp3 Cdh1 Fmr1nb Trh Ccne1 Rps7
Slc16a1 Ahcy Gdf3 Snrpe Hacd2 Cox7c Snrpd2 Sod1 Phlda2 Cenpv Fgf4 Rpl35a Tdh L1td1 Dppa4 Ndufa8 Ccnb1ip1 Cd9 Rpl27a Klf9 Sec61a2 Pdcd11 Kdm3a Aard Srrm2
Chchd10 Cox8a Apoe Bex4 Manba Ccnb2 Lmtk2 Hint1 Snhg8 Phc1 Lig1 Cyc1 Folr1 Dtymk Tmem131 Spint2 Lgr4 Rpl8 Cisd1 Tecr Rpl28 Rpl19 Cdk1 Icam1 Rpl10a
Mdk Uqcr11 Cox6c U2af1 Atp5mc3 Rbpms2 Eif4a3 Snord47

Study: GSE7069
